GSE163282 1 V 5 ASPIRIN HUMAN
Homo sapiens, Enrichr library RummaGEO DrugPerturbations 2025

Study: GSE163282
Set type: genes differentially expressed after treatment with a drug or compound
Resource: https://rummageo.com/

Up-regulated or higher (6):
PRAC2, RBFOX1, ITGA9, CCDC85A, CATIP, PRAC1
